Organism: Homo sapiens
Source: Enrichr library LINCS L1000 Chem Pert
Set type: genes differentially expressed after treatment with a drug or compound
Resource: https://clue.io/

Up-regulated or higher (158):
ADM, AIM2, AKAP13, ALDOB, AMIGO2, ANKRD12, ANXA1, AOPEP, ARAP2, ARID4B, ATF3, ATF4, ATXN1, AZGP1, BAG3, BHLHE40, BLNK, BTG2, C1QA, C1QB, C5, CADM1, CCL4, CCN1, CCNL1,
CD163, CDH3, CDK5R1, CEMIP2, CNR1, COLEC12, CRABP1, CXCL13, DAB2, DDIT3, DDIT4, DMD, DMTF1, DNAJB1, DNAJB9, DUSP2, DUSP5, EGR1, EGR2, EGR3, EIF5, EPHB2, F13A1, FEM1C, FNDC3B,
FOS, FOSB, FOSL1, FOXO4, FZD7, GADD45A, GADD45B, GATM, GC, GEM, GNPDA1, GPER1, GPNMB, GRN, H2BC8, HERPUD1, HILPDA, HLA-DQA1, HMOX1, HOMER3, HSPA1A, HSPA6, HSPB8, HSPH1, ID2,
ID3, IER2, IER5, IFI27, IFRD1, ISLR, JMJD6, JUN, JUNB, KDM3A, KLF10, KLF4, KLF6, KLHL24, KLK6, KRT23, LDLR, LGALS3, LYN, MAFF, MCL1, MCOLN1, MEIS2, MIR22HG, MMP1,
MOK, MTF2, MTMR11, MYLK, NAB2, NEAT1, NET1, NEU1, NFIL3, NR4A1, NR4A2, NXF1, PELI1, PFKFB3, PHLDA1, PHLDA2, PLAGL1, PMAIP1, PPP1R15A, PTN, PTPN2, RGS1, RGS16, RHOBTB3, RND3,
RNMT, RRAGD, RSRC2, RSRP1, RUBCNL, RYBP, S100P, SAMSN1, SAT1, SCYL3, SEMA4C, SERPING1, SERPINH1, SOS1, SPATS2L, SPINK1, SRSF7, STAB1, STX3, TDO2, TEX10, TGFBI, TIPARP, TMEM176B, TP53BP1,
TRAF5, TSPYL2, TUBB2A, TUBB2B, VEGFA, WSB1, ZFP36, ZNF292

Down-regulated or lower (68):
- ADD3 (adducin 3)
- AKAP7 (A-kinase anchoring protein 7)
- AKR1C3 (aldo-keto reductase family 1 member C3)
- ALCAM (activated leukocyte cell adhesion molecule)
- ALDH3A2 (aldehyde dehydrogenase 3 family member A2)
- AQP3 (aquaporin 3 (Gill blood group))
- ATP6V0E2 (ATPase H+ transporting V0 subunit e2)
- ATRAID (all-trans retinoic acid induced differentiation factor)
- B3GNT1
- BCAP31 (B cell receptor associated protein 31)
- CA12 (carbonic anhydrase 12)
- CCNA2 (cyclin A2)
- CCND1 (cyclin D1)
- CD1E (CD1e molecule)
- CD9 (CD9 molecule)
- CD99 (CD99 molecule (Xg blood group))
- COL3A1 (collagen type III alpha 1 chain)
- COX11 (cytochrome c oxidase copper chaperone COX11)
- CSGALNACT1 (chondroitin sulfate N-acetylgalactosaminyltransferase 1)
- CSTA (cystatin A)
- DDX3Y (DEAD-box helicase 3 Y-linked)
- DPYSL2 (dihydropyrimidinase like 2)
- EFEMP1 (EGF-like fibulin extracellular matrix protein 1)
- EIF1AY (eukaryotic translation initiation factor 1A Y-linked)
- F2R (coagulation factor II thrombin receptor)
- FASTKD5 (FASTK mitochondrial RNA regulator 5)
- FBN2 (fibrillin 2)
- FGFR3 (fibroblast growth factor receptor 3)
- FLNB (filamin B)
- FN1 (fibronectin 1)
- GSTP1 (glutathione S-transferase pi 1)
- H2AZ2 (H2A.Z variant histone 2)
- HACD2 (3-hydroxyacyl-CoA dehydratase 2)
- HLA-DQA1 (major histocompatibility complex, class II, DQ alpha 1)
- HMGN3 (high mobility group nucleosomal binding domain 3)
- LANCL1 (LanC like glutathione S-transferase 1)
- LGALS3BP (galectin 3 binding protein)
- LIMCH1 (LIM and calponin homology domains 1)
- LSM5 (LSM5 homolog, U6 small nuclear RNA and mRNA degradation associated)
- LUM (lumican)
- MALL (mal, T cell differentiation protein like)
- MRPL23 (mitochondrial ribosomal protein L23)
- NFIB (nuclear factor I B)
- NKX3-1 (NK3 homeobox 1)
- NPY (neuropeptide Y)
- PBK (PDZ binding kinase)
- PI3 (peptidase inhibitor 3)
- PPP3CA (protein phosphatase 3 catalytic subunit alpha)
- PSD3 (pleckstrin and Sec7 domain containing 3)
- PTGES (prostaglandin E synthase)
- RAPGEF5 (Rap guanine nucleotide exchange factor 5)
- RCAN1 (regulator of calcineurin 1)
- RETREG1 (reticulophagy regulator 1)
- RTN1 (reticulon 1)
- S100A8 (S100 calcium binding protein A8)
- SCAND1 (SCAN domain containing 1)
- SKIC2 (SKI2 subunit of superkiller complex)
- SLC39A6 (solute carrier family 39 member 6)
- SORD (sorbitol dehydrogenase)
- SOX4 (SRY-box transcription factor 4)
- STEAP1 (STEAP family member 1)
- TACSTD2 (tumor associated calcium signal transducer 2)
- TFPI2 (tissue factor pathway inhibitor 2)
- TMX4 (thioredoxin related transmembrane protein 4)
- TOP2A (DNA topoisomerase II alpha)
- TSPAN7 (tetraspanin 7)
- TUSC3 (tumor suppressor candidate 3)
- VCAN (versican)

Gene list: LJP006 LNCAP 24H-withaferin-a-10
